# CC-14-WK34_1uM

Organism: Homo sapiens
Source: Harmonizome dataset NIBR DRUG-seq U2OS MoA Box Gene Expression Profiles
Set type: drug perturbation
Association: gene-drug perturbation associations by differential expression of gene following drug perturbation
Measurement: gene expression by RNA-seq

Dose=1uM, Nomifensine, Dopamine Reuptake Inhibitors;Norepinephrine Reuptake Inhibitors targeting SLC6A2 (Novartis, 4528)

Increased expression (1):
- POLR2L (RNA polymerase II, I and III subunit L)

Decreased expression (1):
BHLHE40

Link: https://pubchem.ncbi.nlm.nih.gov/compound/4528
